# Genes With A Decrease Of SUZ12 Binding In Their Promoter Regions In Corpus Callosum Of BN Vs BACHD Mice PMID31015293

Organism: Homo sapiens
Source: Enrichr library HDSigDB Human 2021
Set type: gene signatures collected for Huntington's disease research
Resource: https://www.hdinhd.org/

Genes (1261):
KRTAP10-3, SLC16A9, SPACDR, CELSR3, USP17L5, NTRK2, PIP5KL1, PDE9A, ITGA4, ENG, APOL2, CARD14, SLC10A1, CAMTA1, EREG, IL20, RASA2, PFKP, WIPF3, MVK, CAMKK2, CTAGE6, CCL8, CTNNA3, COMMD1,
INSYN2B, CCDC57, XRCC2, CYP2J2, CHN1, CIB3, SEMA4D, PON1, RAB3IL1, UOX, LRIT3, USP17L19, C2, AKIRIN1, SGCE, METTL1, IL4, IRF7, SLC36A1, SRL, TRNP1, BNIP5, OTOP1, RPRD1B, AXL,
SHISAL2A, FAAH, UPK2, VAV2, TOGARAM2, LHFPL2, FNDC5, TSPOAP1, KRTAP10-4, BCO1, KIR2DL1, AOC1, SLC22A1, PPP1R3G, RALGDS, KLK1, CDC23, GAA, BORCS7, SLC35A1, SENP5, EMILIN2, ZNF235, CYP3A43, CRTC1,
MLIP, SEC61B, PFKFB3, PMP22, FSD2, LDLR, SLC44A5, LRP1, UBL4B, WNT8A, NDRG4, MPND, GNG7, HIP1, CRYBA2, PLCH2, CA8, SP140L, SNX31, TOMM7, MYRIP, UBR3, HNF1A, RHOBTB1, PRKAR2A,
NDUFAF6, GGTLC1, DNM2, USP17L3, DENR, ARHGAP28, ZNF317, TTLL11, TRMT44, LTF, S1PR2, CIMAP1D, ARL9, HIVEP3, IFT172, KLK10, PRKD1, ATP13A2, CCT2, BCL6, PTPRD, CD244, ZNF569, KRT72, EPG5,
LRPPRC, GIP, SLC11A1, CYP2C18, CCDC141, RSPH9, ETHE1, TUBG1, USP17L7, RABGEF1, RBPMS, COBL, ERG, KIR3DP1, TNFRSF19, AFG1L, USP17L11, PABPC1L, MYO1B, VDR, CFAP44, TMEM125, HNF4A, SIGLEC5, SLC23A4P,
ANO1, PEG3, RAB12, LDLRAD1, KRTAP10-10, RAPGEF2, FAM81A, PZP, PAIP1, HCN3, COL13A1, NFIX, ANK2, KIR2DL3, FGD5, ANPEP, ALG9, POU6F2, CD19, NMNAT2, FAT4, MIGA1, DUS2, FAM221A, FBF1,
HNF1B, CCL1, KRT7, GRB7, ARHGEF10, OBP2A, KRT6A, SHKBP1, TSPAN32, CACNA2D2, ZFYVE9, RUNX1, P2RX6, MEGF6, CHST4, BCAS1, GGT1, CCDC170, GGTLC3, KRT5, RTCB, DAPL1, ATP9A, KRTAP10-12, LSP1,
KIR3DS1, FREM2, ZNF597, FXYD6P3, FGFR4, DEF8, SLC6A16, DNM3, KMO, TMEM135, ZDHHC4, STMND1, OTOP2, MBD2, CYP2C9, SLC30A10, CPXM2, CST9LP1, MORC1, TGFBI, GPA33, SEC14L2, MUC2, RBM14, OAS2,
CLDN10, PPP1R14C, MAK, MIR99A, PRG4, DPY19L3, CD209, SFTPB, RHCG, CTSW, TRPV4, GTF2IRD2B, PDE4D, STIM1, SLC8B1, SLC23A1, MNDA, COG7, CDK20, NOTCH4, MAS1, LMNA, PLCB4, LTA, SLCO5A1,
SBK2, PAX5, ANXA2P2, EEF1AKMT3, ACOX2, ZNF575, CLVS1, RGR, PTPA, NUTF2, ITGA9, TMEM160, ALDH1A3, TRAV34, FES, CYP2C19, SNX9, ENOX1, FMN1, NDST1, SP140, CRYGD, CDR2L, HOXB7, ANKRD44,
SARS2, CDHR5, ZFAND3, ANK3, DISC1, EPHB2, RASD2, CD300LD, SCN1A, SLC6A19, TNNI3K, RPS27, BDH1, VAV1, KIR2DS5, OR7C2, MISP3, SUN2, TSPAN5, GAS7, OR6B3, PHF24, ENPP7, NFASC, FNBP1,
PRKAG2, TTC13, UNC93B1, PTPRN2, EFEMP2, BNIP2, DEFB128, MLPH, FHIP1A, ABCC12, IL2RA, ST3GAL6, INO80C, DNAJB14, CCT8, PRICKLE2, BCKDHB, HOXD4, MRTFA, FPGT-TNNI3K, SLCO2A1, CDCP1, GLYAT, CAPN3, SH3BGR,
DAO, SHC2, PTPMT1, ITGB6, MCF2L, CLDN1, NES, CXCR1, GRM1, FAM241B, ERICH3, OR10G3, PBX4, MEPE, LIX1L, NDFIP2, ZFC3H1, DYNLL1, FCER2, CYP2F1, CYP2F2P, USP30, NFRKB, NEIL3, ADGRA1,
NR3C2, SULT4A1, POU2F2, LRP2BP, NR5A2, DBH, BRD3, ERGIC1, WFDC9, MYOM3, OR8J3, ULK4, ANKRD34B, OSBPL10, CRACDL, ISLR2, CPNE5, SLC60A1, AMDHD1, LPO, DNAH9, KCTD13, PABPN1L, ALDH1L2, WSCD2,
SEZ6L2, CEBPE, RASSF8, COTL1, CATSPERT, ACTG2, GMFG, TMEM106B, AGFG2, TMEM174, BTBD16, RAB30, CTPS2, LRRC74B, WFDC11, CTAGE15, ESR2, TCF7L1, SLC26A5, KBTBD12, OR8J2, HBQ1, GAREM2, IGF1R, UBE2R2,
WNT10A, CUL2, PLCD4, TUBGCP3, WHAMM, PEX14, COL18A1, GMNC, DOCK2, CCNB1, LRRC30, CCL24, OSM, AGBL2, CX3CR1, EXOC3L2, IGHG3, GNAS-AS1, OR2Y1, AGTPBP1, APOL1, SBK3, ABCG8, SLC10A4, SPR,
CORO2B, NUDCD3, DNAI2, TMEM52, CBS, LTB4R, CCDC88A, UBE2J1, GSTT1, TDRP, PALM3, HCAR1, PARD3, NRXN1, KRT6C, NOMO3, CCDC38, RHOU, ANAPC1, NQO1, KRTAP10-8, SGK1, GNB5, FAM240A, NPLOC4,
BOK, FXYD1, OBSCN, CACNG4, TCIM, FXYD7, ABLIM1, NUPR1, NPTX1, ABL1, FEV, CDC42EP4, TG, IL17C, SRRM3, SBSN, ORM2, P2RX7, ANO2, SLC45A4, ALCAM, PARD6B, CUX2, ANTXR1, HPF1,
FSCN1, EVC2, SLC15A5, MRGPRX3, USP18, OR6C6, TMEM115, CSPP1, NAALADL2, NGFR, ALG6, AIFM2, ETS2, SOX14, PECAM1, DEFB125, RYR1, ZG16, LAMP5, AMPD1, ANXA2, UPK3BL1, SGSM1, CAMK2B, MAN1C1,
MIA2, CDC14A, TNS1, FXYD5, ITPRID1, TNNT3, DMBX1, KLK5, SIGLECL1, LTBR, SLC6A13, SHLD1, CLINT1, MYO1H, KRT1, MRGPRX4, INSR, PRR29, SELENON, GRK3, MIR598, SLC26A3, DEF6, BBS9, SYNE2,
KRTAP12-3, OR7C1, PDE6H, HSPB8, CARD11, DEFB115, LDLRAD3, CYP2B6, TGM2, KCNAB2, EFCAB6, FXYD6, ZBTB46, OSBPL5, PDE10A, ABHD12, FER1L6, APP, SPATA19, ITGA3, ARHGAP40, MUC6, USP17L4, DRD3, LRRC36,
KIR2DL4, TNF, S100Z, SIRT1, SHCBP1, COQ5, NOL4L, IGHG2, ORM1, MIR486-2, IL22, USP41P, FRMD4A, TACO1, ZNF467, MRGPRD, HHAT, TPCN2, TMEM154, CERS5, TMEM143, MUC17, SWSAP1, VPS35L, PEX5L,
TACC2, CCSER2, AMBP, PDE2A, POR, SH3D19, TTLL2, PNMA8C, MIR486-1, MICALL1, GLS2, ARHGEF10L, KRTAP10-6, KANK2, KRT2, MIR138-1, PELI1, KRTAP10-9, TRAV30, BPIFA1, MIB1, ACTRT2, OBP2B, TPST1, AFAP1,
ADAMTS12, IQGAP1, IL15RA, TMC7, ABCG5, PCNX2, PLEKHH1, CRYBG3, USH1C, SRI, TMC6, SEMA4A, USP17L30, TMEM63A, GGT2P, PDZRN3, INVS, OAS3, HBA2, B3GLCT, CLPTM1L, GGT3P, ADAD2, RPP38, CLDN34,
RPAP3, VWA3A, SLC51A, CARMIL1, TMEM144, SERPINB6, OPTN, ESR1, FUT4, PYHIN1, HTR6, KIR2DL5A, PDE8B, ADGRG5, USP10, STAU2, COL4A1, ATF3, LDC1P, GJB5, SLC4A8, VWA3B, GPR25, PRAP1, BAIAP2L2,
DCST1, MPPED1, PFKFB4, CRACR2A, SDSL, USP17L21, ST6GALNAC1, MYO18B, PREX1, LMAN1, NAE1, MAST1, SP7, USP17L10, MMEL1, LRRC8C, ACBD7, LEMD3, TTC39A, USP17L20, DAAM2, MDGA1, KIR3DL2, CTAGE8, CST9L,
VPS37D, MMAB, KCNK2, KIR2DS4, PLOD1, SIGLEC1, C8A, VILL, USP17L17, POMP, MRTFB, COLQ, USP17L15, SULT6B1, MPP2, EPO, RMC1, SIGLEC16, SSPOP, HCST, S1PR3, LBP, HTR2C, CNTNAP4, ANK1,
P2RX4, TBC1D30, DRP2, IFT140, INA, KIAA2012, DMRT1, B3GALT5, ERN2, GFRA3, MFAP2, CCR9, IGHG4, CTAGE4, KIR2DS3, ISOC2, PRCD, GRP, TMEM116, LAMA4, NDUFA10, DRAXIN, KRT35, INPP5K, PRSS52P,
TIMP2, DFFA, PLD3, SVIL, FBXL21P, RBMS3, UMPS, DHX34, CTAGE9, RGS6, ALOX5AP, CD69, COL15A1, TREM1, SIPA1L3, PARVG, C3, VAT1L, GRIN1, ANKDD1B, KIR3DL1, KRT24, SCML4, USH2A, ZMYND12,
APOL4, CLDN17, CYP24A1, CAMSAP3, KIR3DL3, CARS2, CYP2D6, GRIP1, KRT6B, SPART, OAS1, CMTM3, PLSCR1, ERBB2, MGAT5B, PLEKHS1, ITGB3, SSBP2, CBLN4, HEBP1, DHX37, ZNF423, KCTD3, DHRS11, ZAN,
SYNJ2, ACSM5, NWD1, SNHG15, IFFO2, TMEM235, ADCY6, GUCY1B1, NLRP9, SPRED1, FAM186A, NOS1, ITLN2, COL26A1, PTGR2, ANKFN1, IGHG1, AUH, PPP1R42, FOCAD, DNAJC12, BCAT1, EPHA3, ST8SIA5, SP6,
PPP1R3C, CAPN5, CELF5, OR52N4, HOXB6, DIRAS2, MIR493, MIR1199, GNB2, MME, ABCB5, APBA2, IQCF5, DEFB129, CD300LF, MSC, FAM181A, FAM110D, LMTK1, CLEC4A, ZNF45, ZDHHC21, CLSTN1, GRIA1, USP17L25,
SACS, CYP3A5, USP17L1, BMP5, RLBP1, RPA2, USP17L26, HIBADH, SCAP, GUCY2D, DPYSL4, SH2D3C, NOMO1, ATPSCKMT, DDC, SEC23A, ITGB2, CSMD2, IRGC, ALDH3B1, SLC39A14, MYOM2, ADAM12, TOR2A, OCM,
SLC36A3, ABCC1, TPX2, CDK19, ERGIC2, HABP2, USP17L12, LAPTM5, GPR20, RAD54L, ADAP1, USP17L27, LRRC58, NCF4, PIK3R6, NKAIN4, OCM2, SLC43A1, GABRR2, MYO10, ASAH2, NOMO2, TRMT10B, CST9, SPACA3,
TRAV8-1, MMP2, TGM4, SLC25A30, HS1BP3, PHC2, KIR2DS1, OSMR, SULT2B1, KCNG1, USP17L13, JAZF1, ADAM23, PLEKHG1, KDM7A, LENEP, FAM149A, IP6K3, CD27, PPP5C, GNA15, PTPN14, TSPAN10, CYP11B2, NOC3L,
MET, OR6P1, ITLN1, LPCAT1, GLE1, KIR2DP1, SIGIRR, KRTAP10-1, LEFTY2, ATG2A, MRPL58, ELMO1, IGF2BP2, KIAA0753, TATDN3, TRAK1, ARHGEF15, SERPINA6, KRTDAP, OR6B2, GGTA1, TUB, MEAF6, UNC13B, TULP4,
SCAMP1, GALNT6, CDC42SE2, RBM47, STAT6, CHRNA4, TGFB2, EDDM13, TP73, MROH1, TFEC, MFGE8, PRELP, EYA2, MUC3B, SP100, PRDM16, CD177, FAM184A, PRSS51, RETN, AK5, KIAA1549L, PTPRE, METTL8,
LEFTY1, HIPK3, TCF23, MRGPRX2, HS3ST2, EML1, USP17L6P, NHEJ1, SIGLEC24P, SPAM1, PTGES2, PRLHR, FGD2, MMP1, OR8B12, PPP2R5A, RCOR3, RBFOX3, OIT3, SCN11A, IQCF1, LPCAT2, C2CD4C, PFDN4, SIGLEC10,
ERO1B, ALDH3B2, DRC1, ADGRB1, SPATA31D1, KRTAP12-2, KRT79, THBS1, STX7, HS6ST1, OR4D10, KRTAP10-5, LRATD2, NAAA, BCAR3, TMEM44, RAB44, JAML, ERG28, GJB4, TENM4, FBXL2, TNIP3, SIGLEC14, FUT9,
INSC, CRISPLD2, TLL1, DNAJC11, TRIM62, KIF1A, BTBD3, FH, MROH7, SLC4A10, CACNA2D4, BRI3BP, MRPS12, SDR42E2, OTOG, FLACC1, DNER, MTA3, ARHGAP1, CIMIP4, ALDH1L1, GLT1D1, POLR2B, RAB4A, LRTM1,
GCA, RAMP3, TFAM, TTLL7, POU6F1, CDK15, SEPTIN9, SLFN12, TNS4, PLK5, TRAV8-3, COQ10A, ATG7, FKBP1B, HYDIN, SLCO3A1, PKN1, STAT5B, CCL13, LRRFIP2, CAMK1, ST3GAL3, HIBCH, AFTPH, KCNH1,
KLK13, ZBTB8B, ST8SIA2, LONRF2, ACSM1, FBXW12, ZC3H7A, SPTBN1, UPP2, SMURF1, TTC17, PI4KA, DHTKD1, CDH4, HBS1L, SMOX, TUBAL3, ANKFY1, NTRK3, SYK, MICAL3, USP17L24, BEST1, PTAFR, SPINK2,
USP17L22, CYP11B1, CHD5, PILRB, RAPSN, TMEM120B, TNKS, WFDC1, PRSS55, TSPAN18, HOXB1, FBLIM1, SLC22A8, HK1, RPTOR, HBA1, FTL, TUBA1A, MS4A10, JAKMIP1, BCL3, CYP2D7, IDO2, KIR2DL2, DTD1,
KIRREL2, KRTAP10-2, ARHGAP27, MIA3, KIR2DS2, EFNA2, BEGAIN, TCL1B, NECAB2, LRFN3, PPEF2, CATSPER4, PDE8A, TRAF5, HMCN2, CDH22, EMCN, PTPRN, PCDHGA8, MMP9, MIRLET7C, LHX6, IKZF2, ITGAM, ZDHHC19,
ATP8B2, CCL11, KIR2DL5B, CFAP52, USP29, CAPN9, CD22, SORCS2, HAPLN3, TMEM219, BDH2, SUGP2, FZD1, GNAS, USP17L8, TFEB, IL34, MIOX, REEP1, ACTR10, MYBPC1, PTH, ERC2, EFTUD2, NAA60,
FBH1, PNPLA7, CS, SACK1B, ATOH7, SUSD1, KALRN, TXNDC11, SLC5A10, GRAMD1A, FCGBP, DNAAF10, BMPR2, TGFA, SUN1, MIR491, USP17L29, ACOX3, SVOP, SREK1, FHAD1, KLHL40, GTF2IRD2, BRI3, GLP1R,
TANGO2, PIWIL4, RYR2, CES2, USP17L2, SLFN12L, SERPINB1, SIGLEC11, VPS37B, TACC1, KRTAP10-11, N4BP3, IL13, BNIP3L, SLC6A12, TDRKH, FKBP5, SLC39A3, GGTLC2, RAB5IF, MIR802, TYROBP, NT5C2, CNKSR1, MRGPRG,
ONECUT3, TMEM182, TMPRSS6, KLHDC8A, LTB4R2, ZMAT4, ITPR2, APOL3, CYP4B1, KDM4B, OR2A14, CD55, IGF2, RIPOR3, PID1, SAMD3, FOXN1, IL17RA, USP17L28, OXTR, KBTBD7, MAD2L2, NGEF, SC5D, GRM4,
KRT19, CDH23, ABAT, RBM14-RBM4, GDF2, WSB2, DLEC1, MUC3A, SMIM41, CNGA3, CCT5, KCNK9, CTAGE1, RD3, RETNLB, KCNS2, RASGEF1C, CCDC40, STAB2, TRPM1, CCDC162P, CDH13, PWWP3B, GPRIN1, ELOVL3,
TUBA8, TPD52, HSD17B6, IGF2BP3, KCNN4, RCVRN, G6PC1, CRYZ, TUBA1B, USP17L18, STAP2

Study: PMID:31015293
